Gene list: Peretinoin_HepG2/C3A
Species: Homo sapiens
Database: Harmonizome dataset Tahoe Therapeutics Tahoe 100M Perturbation Atlas
Description: Peretinoin perturbation in HepG2/C3A cell line (Tahoe Therapeutics)
Set type: drug perturbation
Association: gene-drug perturbation associations by differential expression of gene following drug perturbation
Measurement: gene expression by RNA-seq

Increased expression (100):
AKAP12 DST SERPINA1 MYH9 SERPINE1 DSPP MT2A DCBLD2 TRIO ANKRD1 SPTBN1 FLNB DTNA ENO1 SAMD4A ELL2 SVIL ZBTB20 FRMD5 RTN4 TPM4 ITGB1 LRRFIP1 MACF1 MYO5B
JMJD1C SDC4 MAP1B APOA2 ITGA2 TM4SF1 SERPINA3 ACTG1 PRAG1 AKAP13 TMSB10 MAP4 LPP SPATS2L BCL2L1 LMCD1 ATXN1 GPC6 CORO1C FMNL2 UBR4 GRB10 HSP90AB1 DIAPH1 CREB5
APLP2 SLC38A2 ARHGAP21 CCL20 TXNRD1 RASA2 ZMYND8 KRT8 MRTFA H1-0 PITPNC1 POTEF ACTN1 ENAH ADAM9 KIAA1217 GAPDH PSME4 HMGA1 UACA IGF2BP2 RPL3 KRT23 SNX9 AFF4
TRIM26 PTPRF PHLDB2 AHNAK IGF2R EEF2 SHTN1 PERP CALD1 SRGAP1 DIDO1 ANKRD11 PABPC1 UBC HIVEP2 LRRTM4 CLIP1 TM9SF3 TIMP1 CTNND1 PACS1 MARCKS PTPN11 EIF4G2 ITGA6

Decreased expression (100):
- IGF2 (insulin like growth factor 2)
- GMDS (GDP-mannose 4,6-dehydratase)
- INTS6 (integrator complex subunit 6)
- PLCB1 (phospholipase C beta 1)
- MAML2 (mastermind like transcriptional coactivator 2)
- MAGI2 (membrane associated guanylate kinase, WW and PDZ domain containing 2)
- GBE1 (1,4-alpha-glucan branching enzyme 1)
- MAN1A1 (mannosidase alpha class 1A member 1)
- NKD1 (NKD inhibitor of Wnt signaling pathway 1)
- LRMDA (leucine rich melanocyte differentiation associated)
- ROBO1 (roundabout guidance receptor 1)
- RERE (arginine-glutamic acid dipeptide repeats)
- MKLN1 (muskelin 1)
- ERRFI1 (ERBB receptor feedback inhibitor 1)
- FNDC3B (fibronectin type III domain containing 3B)
- SORL1 (sortilin related receptor 1)
- ZHX2 (zinc fingers and homeoboxes 2)
- GK (glycerol kinase)
- ARIH1 (ariadne RBR E3 ubiquitin protein ligase 1)
- RALGAPA2 (Ral GTPase activating protein catalytic subunit alpha 2)
- HSPH1 (heat shock protein family H (Hsp110) member 1)
- TPT1 (tumor protein, translationally-controlled 1)
- FOXN3 (forkhead box N3)
- ATF7IP2 (activating transcription factor 7 interacting protein 2)
- EML4 (EMAP like 4)
- HSPD1 (heat shock protein family D (Hsp60) member 1)
- SOX5 (SRY-box transcription factor 5)
- ERN1 (endoplasmic reticulum to nucleus signaling 1)
- AHSG (alpha 2-HS glycoprotein)
- SIK3 (SIK family kinase 3)
- STK17A (serine/threonine kinase 17a)
- PDLIM5 (PDZ and LIM domain 5)
- PRKCA (protein kinase C alpha)
- CADM1 (cell adhesion molecule 1)
- PEG3 (paternally expressed 3)
- RPL9 (ribosomal protein L9)
- AGO2 (argonaute RISC catalytic component 2)
- ENPP1 (ectonucleotide pyrophosphatase/phosphodiesterase 1)
- GNAS (GNAS complex locus)
- PARD3 (par-3 family cell polarity regulator)
- TNFSF14 (TNF superfamily member 14)
- RIGI (RNA sensor RIG-I)
- NSUN6 (NOP2/Sun RNA methyltransferase 6)
- DNAJB1 (DnaJ heat shock protein family (Hsp40) member B1)
- RPS12 (ribosomal protein S12)
- DENND1A (DENN domain containing 1A)
- SLC9A1 (solute carrier family 9 member A1)
- FN1 (fibronectin 1)
- PHF3 (PHD finger protein 3)
- KDM4B (lysine demethylase 4B)
- CRIM1 (cysteine rich transmembrane BMP regulator 1)
- RCC1 (regulator of chromosome condensation 1)
- WAC (WW domain containing adaptor with coiled-coil)
- HNMT (histamine N-methyltransferase)
- RPL26 (ribosomal protein L26)
- AUH (AU RNA binding methylglutaconyl-CoA hydratase)
- RPS24 (ribosomal protein S24)
- TNFRSF21 (TNF receptor superfamily member 21)
- MBNL2 (muscleblind like splicing regulator 2)
- HSP90AA1 (heat shock protein 90 alpha family class A member 1)
- TUFT1 (tuftelin 1)
- KIF21A (kinesin family member 21A)
- FGL1 (fibrinogen like 1)
- NCOA7 (nuclear receptor coactivator 7)
- CP (ceruloplasmin)
- KDM3B (lysine demethylase 3B)
- HOMER1 (homer scaffold protein 1)
- RPL37A (ribosomal protein L37a)
- MTSS1 (MTSS I-BAR domain containing 1)
- ID2 (inhibitor of DNA binding 2)
- DOK6 (docking protein 6)
- DNAJA1 (DnaJ heat shock protein family (Hsp40) member A1)
- PLXDC2 (plexin domain containing 2)
- SHISA5 (shisa family member 5)
- LGR5 (leucine rich repeat containing G protein-coupled receptor 5)
- SKI (SKI proto-oncogene)
- SLC22A23 (solute carrier family 22 member 23)
- ACADSB (acyl-CoA dehydrogenase short/branched chain)
- HSPA5 (heat shock protein family A (Hsp70) member 5)
- FAM13A (family with sequence similarity 13 member A)
- RYBP (RING1 and YY1 binding protein)
- MAGI3 (membrane associated guanylate kinase, WW and PDZ domain containing 3)
- QKI (QKI, KH domain containing RNA binding)
- ZFP36L2 (ZFP36 like 2 zinc finger CCCH-type)
- PCCA (propionyl-CoA carboxylase subunit alpha)
- HSP90B1 (heat shock protein 90 beta family member 1)
- MBNL3 (muscleblind like splicing regulator 3)
- AKR1C1 (aldo-keto reductase family 1 member C1)
- TULP4 (TUB like protein 4)
- SNTB1 (syntrophin beta 1)
- TLE4 (TLE family member 4, transcriptional corepressor)
- MYO1E (myosin IE)
- EPB41L5 (erythrocyte membrane protein band 4.1 like 5)
- TRIM24 (tripartite motif containing 24)
- NOL4L (nucleolar protein 4 like)
- NPAS2 (neuronal PAS domain protein 2)
- SELENOP (selenoprotein P)
- ITPR1 (inositol 1,4,5-trisphosphate receptor type 1)
- PALLD (palladin, cytoskeletal associated protein)
- SLC23A1 (solute carrier family 23 member 1)
